# Elavl1 Primarily Couples Utrs GSE157052 1

Organism: Homo sapiens
Source: Enrichr library RNAseq Automatic GEO Signatures Human
Set type: genes differentially expressed between conditions of a GEO RNA-seq study

Up-regulated or higher (250):
ABL2, ACOT9, ACSL1, ADAMDEC1, ADAR, ADGRE2, ADPRH, AFAP1, ALAS1, ANKRD33B, APOBEC3G, APOL1, APOL2, ARHGAP31, ATF3, ATF5, ATP10A, AXL, B2M, B4GALT5, BATF2, BCL3, BCL6, BHLHE40, BIN1,
BST2, BTG1, BTG2, CARINH, CCL2, CCL22, CCL5, CD209, CD276, CD40, CD55, CD70, CD83, CD86, CDKN1A, CHMP5, CMPK2, CMTR1, COL15A1, COL4A2, CSRNP1, CTSB, CTSL, CXCL10, CXCL11,
CYLD, DDX60, DENND5A, DHX58, DSE, DTX3L, DYNLT1, EIF2AK2, EPB41L3, EPHA7, EPSTI1, EXT1, FGD2, FMNL1, FTH1, FXYD6, FZD4, GAS7, GBP1, GBP2, GBP4, GBP5, GCH1, GLIPR2, GPR161,
GRAMD1B, GRIN3A, GTPBP1, HELZ2, HERC5, HERC6, HESX1, HIP1R, HIVEP1, HIVEP2, HMOX1, HRH1, ICAM1, IDO1, IFI16, IFI27, IFI30, IFI35, IFI44, IFI44L, IFI6, IFIH1, IFIT1, IFIT2, IFIT3,
IFITM1, IFITM3, IGFBP3, IGFBP4, IL10RA, IL15RA, IL1RN, IL4I1, IRAK2, IRF1, IRF7, IRF9, ISG15, ISG20, JUN, JUNB, KCNQ4, KIAA0040, LACTB, LAP3, LGALS3BP, LGALS9, LILRA6, LILRB1, LILRB2,
LPXN, LRRC4, LY6E, MAFB, MCL1, MEFV, MLKL, MOB3C, MOV10, MSC, MX1, MX2, MXD1, MYD88, N4BP1, NAB2, NCF1C, NFKB2, NINJ1, NLRC5, NPTX1, NR4A2, NRP2, NT5C3A, OAS1,
OAS2, OAS3, OASL, OPTN, PARP10, PARP12, PARP14, PARP9, PEA15, PEAK1, PELI1, PIM3, PLAUR, PLEKHA4, PLEKHH1, PLSCR1, PML, PNPT1, PODXL, PPM1K, PPP1R15A, PTPRE, RAB24, RCAN1, RELB,
RGL1, RIGI, RNF149, RNF19B, RNF213, RPS6KC1, RSAD2, RUBCN, SAMD4A, SAR1A, SAT1, SCARB2, SEPTIN4, SERPING1, SGK1, SH2B3, SHFL, SIGLEC1, SIPA1L1, SLAMF7, SLAMF8, SLC43A2, SLC6A6, SLC71A1, SLFN5,
SOD2, SP110, SP140L, SPAG9, SPRY2, SQOR, SQSTM1, SRC, STAT1, STAT2, STAT4, STX11, TAP1, TAP2, TBC1D17, TENT4A, TGFBI, TMEM106A, TMEM229B, TMTC1, TNF, TNFAIP2, TNFAIP3, TNFRSF1B, TNFRSF9,
TNFSF10, TNFSF13B, TNIP1, TOR1B, TRAF1, TRANK1, TRIM22, TRIM34, TRIM5, TRIM69, TTC28, TTYH2, TYMP, UBE2L6, UBE2Z, USP18, VOPP1, WARS1, WTAP, ZC3H12A, ZC3HAV1, ZCCHC2, ZMIZ2, ZNF697, ZNFX1

Down-regulated or lower (250):
ABCA2, ABCA3, ABHD14B, ACACB, ACAT1, ACTN1, ADGRA2, ADGRA3, ADISSP, AFF2, AFF3, AGO4, AHNAK2, AIFM3, AKAP1, ALAD, ALDH3B1, APBA1, APEH, APH1B, ARHGAP33, ATP2A3, ATP2B4, ATP8B3, BACE1,
BCL2, BCL7A, BMP8B, BRI3BP, BTBD2, C11orf21, CA2, CACNA2D3, CAD, CAT, CCR2, CD244, CD33, CELF2, CELSR1, CELSR2, CERK, CGREF1, CHD1L, CITED4, CLINT1, CLSTN2, CLTCL1, CNPY3, COL18A1,
COL8A2, COLGALT1, COQ8A, CORO1A, CORO2A, CPT1A, CTSG, CUTA, DGKG, DHRS9, DIPK1B, DNM1, DNM1P47, DOP1B, DUSP7, DZANK1, ECH1, EEF1B2, EHMT2, EIF3L, EIF4B, ELP1, ERLIN1, ERLIN2, F13A1,
FAM117B, FAM216A, FAM78A, FES, FLT3, FNDC10, FRAT2, FRY, FUT7, GAMT, GATD1, GATM, GFI1, GNB5, GPD1L, GRAMD4, GRK2, GSE1, HAL, HDAC4, HNRNPA1, HPS4, IMPA2, IMPDH1, IMPDH2,
INSR, IRAG2, IRX3, KBTBD11, KCNAB2, KCNJ5-AS1, KIAA0930, KIT, LDLRAP1, LGR4, LINGO3, LRFN4, LRP3, LRP5, LTA4H, LYL1, MAN1B1, MAP4K1, MAPKAPK3, MEF2D, MEIOB, MICAL1, MICAL2, MID1IP1, MIF4GD,
MLC1, MLXIP, MOSPD3, MS4A3, MS4A6A, MSH5, MTARC1, MXD4, MYADM, MYB, MYC, MYO18A, NAA80, NACC2, NAXE, NBEAL2, NHERF1, NLRC3, NLRX1, NME4, NMNAT3, NREP, NTSR1, NUDT16L1, NUDT3,
NUDT7, NUP210, OAF, OBSCN, OPN3, OXCT2, P2RY8, P4HTM, PACS2, PARVG, PCYOX1, PCYOX1L, PDLIM2, PEBP1, PGLS, PHACTR3, PHF7, PIK3CB, PLB1, PLCB2, PLCXD1, PLPPR3, PLTP, PODXL2, PPFIA4,
PREX1, PRSS36, PTP4A3, PTPN18, PTPRF, PYGL, QARS, QPRT, RAB3D, RAB44, RAB4A, RASGRP2, RET, RFLNB, RGS14, RIMS3, RNF44, ROGDI, RPL10A, RPL3, RPL4, RPL5, RPS6, RPS6KA4, RSAD1,
RSU1, RUVBL2, SCARB1, SELPLG, SEPTIN5, SERPINB2, SIGIRR, SLC19A1, SLC25A6, SLC29A1, SLC2A4RG, SLC2A9, SLC43A1, SLC75A1, SMYD3, SNX30, SOX12, SPATA20, SPIN1, SPN, SPTBN1, SREBF1, SSH3, ST3GAL3, ST3GAL4,
STEAP3, STING1, TARBP1, TCF23, TESMIN, THBS4, THRA, TOMM20, TOP1MT, TPM1, TRGC1, TRIM65, TSEN2, UCP2, VAT1L, VCL, VIT, VLDLR, VPS26B, WDFY2, WDR27, ZFP69, ZNF395, ZNF439, ZNF544

Study: GSE157052
